# Yap-Tead Basal C-Jun Ap1 GSE115147 1

Organism: Mus musculus
Source: Enrichr library RNAseq Automatic GEO Signatures Mouse
Set type: genes differentially expressed between conditions of a GEO RNA-seq study

Up-regulated or higher (250):
Celsr2, Greb1l, Trpv1, Ogt, Zfp512b, Marchf9, Znhit6, Cyp46a1, Trim39, Spsb4, Zfp853, Sardh, Kctd4, Rasl12, Scarf2, Ankra2, Igdcc4, Dpysl4, Kif12, Duxbl1, Abca2, Srr, Col9a3, Shank1, Samd12,
Gm15481, Dgkq, Nrep, Sort1, Pappa, Cyb561d1, Nxf1, Tox, Lzts1, Dipk1c, Dbn1, Cilp, Gm7224, Sema5b, Ager, Cfap263, Sdk2, Chfr, Emc1, Ogdhl, Atp6v1c2, Ttc14, Dab2, Dlgap4, Mgat4a,
Adamtsl2, Gm10780, Matcap1, Tom1, Gas2l1, Gm31520, 9830107B12RIK, Gm3667, Sema7a, Nos1, Vwa5b2, Slc9a2, Ccdc68, Cnksr2, Nid1, Tafa1, Scrg1, N4bp2, Slc22a17, Insyn1, Cdh11, Col8a2, Gm14308, Kif21b, Col20a1,
Hmcn1, Fcho1, Prex1, Gng4, Sack1a, Adgrl3, Gm12573, Col9a2, Clcn6, Mark4, Itpkb, Chd7, Nek8, D930048N14Rik, Nlrp1b, Klhl8, Adgrb1, Gm12258, Rflna, Hunk, Igfbp4, Pcdh19, Hap1, Wnk4, Enpp3,
H2bc21, Angptl2, Vmn2r29, Phactr1, Rtraf-ps, Atxn1, Prickle2, Kazn, Gdpd1, Mllt11, Col27a1, Sv2a, Prss33, 1700109H08Rik, Noxo1, H2bc22, Fbxl2, Zfp811, Nrbp2, Sfrp1, Gm15459, Dnah2, Rnf26rt, Baiap3, Tent2-ps1,
Map1b, Slc6a17, Pabpn1, TAZ, Tbc1d20, Cacna1d, Slc38a9, Cyp27b1, Gm2427, Hmga1b, Gjb6, Sir2l1, Adamts18, Ggnbp1, Slc2a1, Tbc1d9, Chrna4, Per3, Anxa6, Nrxn2, Cplx2, Gm12854, Smoc2, Amn1, Efna3,
Tia1, Ptprs, Mapk15, Enah, Sema6a, Kcnk10, Thrb, Abhd6, Tmem198b, Gm14150, Fgfr4, Plcg1, Enpp1, Gm6741, Nqo1, Pcsk5, Spred3, Furin, Ankrd16, Obscn, Pik3r3, Col24a1, 4930556J24Rik, Nlrp1c-ps, Leng8,
Gm8281, Tmprss5, Gm3555, Adgrl1, Pdlim4, Icam5, Mdga1, Chrm3, Pgbd5, Cep126, Ndrg2, Igfals, Otogl, Ralgps1, Spo11, Akap19, Gm5575, Sptb, Gm10273, Gm2897, Crtc1, Aplp1, Rpl7a-ps10, Appl2, Mcf2l,
Rprd1a, Dpysl3, Inava, Csad, Paox, Sh3gl3, Map3k15, Panx3, Sez6l, Gm6733, Ptpru, Mfap2, Catsperg2, S100pbp, Slc43a2, Nbea, Agmo, Slc41a2, Faim2, Gpr153, Ypel1, Atat1, Pzp2, Sema4c, Bmp6,
Fes, Plch2, Smoc1, Gpr162, Arglu1, Caskin1, 9330151L19Rik, Gdpd3, Spocd1, Tspan11, GM26602, Acp2, Slc25a35, Fat4, Zfp329, Mthfsd, Spaca6, Stk32b, Mtcp1, Gm10076, Tgfbr3l, Zfp760, Dock4, Gm17195, Prss53

Down-regulated or lower (250):
AW011738, Mcm4, Plscr4, Serpinb6a, Ubb-ps, Myl6, Snai2, Ebp, Atic, Gm10382, Gpc4, Klhl9, Cbx3-ps6, E2f1, Rin2, Itga2, Plk2, Tipin, Fzd4, Rfc4, Aldh3a1, Mnmip1, Hsdl1, Ggta1, Serpina5,
Gm3436, Gm8584, 2900026A02Rik, Cert1, Oat, Dck, Inpp5j, Yap1, Gadd45g, Hbegf, Rps16-ps2, Tmem100, Camta1, C1ra, Cdt1, Fcgbp, Maff, Krtap2-20, Cdk5rap1, Foxq1, Fgfr3, Clspn, Tchh, Arl5c, Atad2,
Hells, P3h1, Sema3c, H4c9, Mtr, Selenoh, Rnf103, Vkorc1, Ccn1, Bcam, Osgin2, Ier5, Itgb4, Lig1, Rbl1, Mcm2, Mid1ip1, Nusap1, Fzd8, Tdrp, Il17re, Arrb1, Nupr1, Cldn3, Gm5884,
H3c14, Cbr2, Spry1, AI661453, Rpl15, Srrm4, Haus4, Stmn1, Gm9964, Uhrf1, Gm20481, Syde2, Cldn23, Rnf13, Rasl11a, Esco2, Pde4d, Zmym1, Paics, Fau, Tm4sf1, Cecr2, Plcd3, Nudt7, Tnfaip3,
Sult5a1, Gm14444, H2bc4, Prss35, Fth1, Ano9, Impa2, Xk, Enc1, Abcg2, Eogt, Rpl28, Crlf3, Brca1, Rpl36, Rnf223, Ntn4, Il1r1, Rassf9, Uba52, Il36rn, Arsb, Arhgap29, Rrad, Arhgef10,
Gm5148, Rab7b, Pim1, Ccnd3, Ermap, Porcn, Hmgn1, Slc19a2, Smc4, Amotl2, Gm9826, Chst2, Cyp2s1, Adamtsl5, Gm21970, Otud1, Tlnrd1, Cib2, Hpgd, Il6st, Depp1, Fen1, Tmem176a, Timeless, Cdkn2c,
Trip6, H2-Q5, Fgf21, Gm5921, Mcm6, Pcna, Slbp, H2-T13, Coxfa4l2, Hspe1, 8030474K03Rik, Rtraf, Cyld, Dusp5, Tmem176b, Slc40a1, Slco4a1, Chac1, Cdc6, Rapgef2, Prag1, Arhgap22, Csf1, Flvcr1, Me1,
Wwc2, Cryab, Dll1, Rnf39, Cav1, Olr1, Cdca7l, H3c4, Lrrc31, Mcm8, Slc16a13, Tnfsf18, H1f5, Edn1, 9130008F23Rik, Mcm5, Siva1, Wdhd1, Dlc1, Hmga1, Tmem269, Hey2, Rps7, Serpinb9, Diaph3,
Tent5b, Clu, Dsn1, Eef1b2, Igfbp7, Utp14b, Sowahb, Serpinb1a, Depdc7, Slc1a4, Idi1-ps1, Ggh, C1s1, Eri1, Lrrk1, Rps16, H2bc23, Cysltr1, Pard6b, Gprc5b, GM13225, Tmem260, Fam110c, Phactr2, Myl9,
Cyp2j6, Flrt3, Tubb2a, Acta1, Gm4779, Trp73, Rpl13-ps1, Epgn, Hmgcs2, Stard13, Rps5, Pdgfc, Prkci, Hspd1-ps3, H1f2, Mtrnr2l7, Fam107b, Mcm3, Gadd45a, H4c1, Adrb2, Hmox1, Rpl13, Pdk4, Dhfr

Study: GSE115147
